Organism: Homo sapiens
Source: Enrichr library LINCS L1000 Chem Pert
Set type: genes differentially expressed after treatment with a drug or compound
Resource: https://clue.io/

Up-regulated or higher (144):
MKNK1, HCCS, PCGF2, C1orf35, GTF2H3, FCN1, FN1, BMP3, ERG28, FBXO24, CAV2, NPR2, ACTR5, GAR1, ETV2, C1GALT1, DENR, HIGD1A, APBA1, CLEC7A, DPT, TRIM13, TAF1A, DDX52, HERC5,
FRS2, CAMK2B, EPS15, HBB, ARHGAP33, RTF2, ESR1, GREM2, CBLL1, C2orf68, AQP7, RHOV, CASKIN2, GPD2, ELAC2, ARRB2, FDFT1, BUB1, ANXA2P2, EPHA3, DHRS2, CSAD, CLEC4A, ITPR1, CACNA1F,
NVL, C6orf62, GPER1, RAD50, APOE, SPACA9, NRF1, CD3E, PKP3, CHRNG, SORBS3, CDC45, ELP4, CT62, TMEM74B, AHCYL2, DACT1, NPRL3, HDAC6, GABBR2, TLCD3A, CD40, CAPN10, PSMC6, BIRC2,
CYBB, GZMH, ARMCX6, ZDHHC11, COL4A3, PRY, GNAI3, JAG2, GYG2, CALU, ADAMTS7, FAM13B, LSM14A, HHEX, TRAPPC3, CCND2, CAPN1, HIGD1B, NFX1, RERGL, ATXN7L1, RELB, CAPRIN1, HK2, ADH5,
DMTN, KANSL1L, DPYD, HRH3, CCT6A, FAM53C, HK1, ASCC3, DHRS12, ASF1B, ERAP1, RAC2, MAT2A, HTRA2, CDC42EP1, ZNF821, CCNA2, CA4, AK2, CACNA1D, BCL10, AFP, KAT7, GBE1, GREM1,
COQ8A, PTK2B, LOXL1, CCL25, DEXI, EI24, ENTREP3, PDLIM2, RASGRF1, GM2A, AMOT, ANK1, SMC1A, KHDRBS3, PRR14, VWA7, GLRX, SYNE2, EIF5A

Down-regulated or lower (62):
- PLXDC1 (plexin domain containing 1)
- SIKE1 (suppressor of IKBKE 1)
- DEPDC5 (DEP domain containing 5, GATOR1 subcomplex subunit)
- ACAA1 (acetyl-CoA acyltransferase 1)
- PTPN21 (protein tyrosine phosphatase non-receptor type 21)
- EDA2R (ectodysplasin A2 receptor)
- ABHD2 (abhydrolase domain containing 2, acylglycerol lipase)
- PLS3 (plastin 3)
- SNAPC3 (small nuclear RNA activating complex polypeptide 3)
- URI1 (URI1 prefoldin like chaperone)
- SSTR3 (somatostatin receptor 3)
- LINC01565 (long independently transcribed non-coding RNA 1565)
- TIMM9 (translocase of inner mitochondrial membrane 9)
- COL6A1 (collagen type VI alpha 1 chain)
- LPGAT1 (lysophosphatidylglycerol acyltransferase 1)
- HLF (HLF transcription factor, PAR bZIP family member)
- ABHD6 (abhydrolase domain containing 6, acylglycerol lipase)
- RFPL2 (ret finger protein like 2)
- RPL31 (ribosomal protein L31)
- DNAJB4 (DnaJ heat shock protein family (Hsp40) member B4)
- NUSAP1 (nucleolar and spindle associated protein 1)
- GABRR2 (gamma-aminobutyric acid type A receptor subunit rho2)
- PLP1 (proteolipid protein 1)
- EXOSC4 (exosome component 4)
- RXYLT1 (ribitol xylosyltransferase 1)
- COL18A1 (collagen type XVIII alpha 1 chain)
- RPL18 (ribosomal protein L18)
- ALDOA (aldolase, fructose-bisphosphate A)
- ETF1 (eukaryotic translation termination factor 1)
- ITCH (itchy E3 ubiquitin protein ligase)
- COBLL1 (cordon-bleu WH2 repeat protein like 1)
- NUDT21 (nudix hydrolase 21)
- COL11A2 (collagen type XI alpha 2 chain)
- MMP1 (matrix metallopeptidase 1)
- EED (embryonic ectoderm development)
- SH3BP5 (SH3 domain binding protein 5)
- RGS5 (regulator of G protein signaling 5)
- ALAD (aminolevulinate dehydratase)
- GABRQ (gamma-aminobutyric acid type A receptor subunit theta)
- DSCC1 (DNA replication and sister chromatid cohesion 1)
- GRM2 (glutamate metabotropic receptor 2)
- HLTF (helicase like transcription factor)
- ATP5F1C (ATP synthase F1 subunit gamma)
- CAMK2A (calcium/calmodulin dependent protein kinase II alpha)
- PLSCR2 (phospholipid scramblase 2)
- GMDS (GDP-mannose 4,6-dehydratase)
- FBXO9 (F-box protein 9)
- ANO10 (anoctamin 10)
- CCL17 (C-C motif chemokine ligand 17)
- COL4A3 (collagen type IV alpha 3 chain)
- IL21R (interleukin 21 receptor)
- HOXA10 (homeobox A10)
- ATP2B2 (ATPase plasma membrane Ca2+ transporting 2)
- PKLR (pyruvate kinase L/R)
- LIPA (lipase A, lysosomal acid type)
- PLXNA1 (plexin A1)
- ASF1A (anti-silencing function 1A histone chaperone)
- BSPRY (B-box and SPRY domain containing)
- DDX28 (DEAD-box helicase 28)
- HTR3A (5-hydroxytryptamine receptor 3A)
- CYP21A2 (cytochrome P450 family 21 subfamily A member 2)
- SYNRG (synergin gamma)

Gene set: CPC018 MCF7 6H-wortmannin-10.0
